Gene set: CPC005 PC3 6H-wortmannin-10.0
Species: Homo sapiens
Database: Enrichr library LINCS L1000 Chem Pert
Set type: genes differentially expressed after treatment with a drug or compound
Resource: https://clue.io/

Up-regulated or higher (90):
ACSF2 AIRIM ANGEL2 AP2S1 APEH APOE ARHGEF15 ARHGEF3 ASCL2 ASCL3 ASMT ASMTL ATF1 ATF4 ATP1A1 ATXN2L BLK C1QA C1QB CACNG4 CACNG5 CADM4 CALD1 CALM1 CAPN10
CCND1 CDC42EP1 CDX1 CEBPD CEP72 CLDN7 CLEC4A CLN8 COL10A1 COL11A1 COL16A1 CRTC3 CRY2 CTTN CXCR5 CYP3A43 DDX52 DHRS12 DKK3 DMTN DST DUSP22 EHD1 ENDOU EPHA3
ESD GNAI3 GPER1 GPR65 H2BC8 HDGFL3 HGD HLA-F-AS1 HLF HNRNPH3 HSD17B11 IKZF1 INTS3 ITGA2B ITGAV JPT2 MCM3 NFATC3 NOS3 NOSIP NVL PKP3 PLK1 PPARG PROS1
PSMA7 PSMD9 PTK2B PTPN12 PUF60 RAP1GAP RFNG SMC1A SPDEF TLL2 TP53 UBE2C UGDH VAV3 WSB1

Down-regulated or lower (96):
- GADD45B (growth arrest and DNA damage inducible beta)
- HLTF (helicase like transcription factor)
- COBLL1 (cordon-bleu WH2 repeat protein like 1)
- GFPT1 (glutamine--fructose-6-phosphate transaminase 1)
- CDC123 (cell division cycle 123)
- PREPL (prolyl endopeptidase like)
- CRK (CRK proto-oncogene, adaptor protein)
- GNAL (G protein subunit alpha L)
- ZNHIT2 (zinc finger HIT-type containing 2)
- COPB2 (coat protein complex I subunit beta 2)
- CADM3 (cell adhesion molecule 3)
- HROB (homologous recombination factor with OB-fold)
- HOXA10 (homeobox A10)
- ALMS1 (ALMS1 centrosome and basal body associated protein)
- ABCE1 (ATP binding cassette subfamily E member 1)
- AURKA (aurora kinase A)
- HTR3A (5-hydroxytryptamine receptor 3A)
- ALAD (aminolevulinate dehydratase)
- RPL39L (ribosomal protein L39 like)
- CD86 (CD86 molecule)
- TRIM2 (tripartite motif containing 2)
- AP1S2 (adaptor related protein complex 1 subunit sigma 2)
- LPGAT1 (lysophosphatidylglycerol acyltransferase 1)
- CCPG1 (cell cycle progression 1)
- GABRE (gamma-aminobutyric acid type A receptor subunit epsilon)
- AKAP17A (A-kinase anchoring protein 17A)
- ZNF586 (zinc finger protein 586)
- BTBD7 (BTB domain containing 7)
- CD84 (CD84 molecule)
- FAM131B (family with sequence similarity 131 member B)
- MPP3 (MAGUK p55 scaffold protein 3)
- NRAS (NRAS proto-oncogene, GTPase)
- ASB1 (ankyrin repeat and SOCS box containing 1)
- CDK7 (cyclin dependent kinase 7)
- HMGCS1 (3-hydroxy-3-methylglutaryl-CoA synthase 1)
- TNIP1 (TNFAIP3 interacting protein 1)
- H2AC8 (H2A clustered histone 8)
- BZW1 (basic leucine zipper and W2 domains 1)
- GPX7 (glutathione peroxidase 7)
- COASY (Coenzyme A synthase)
- HUNK (hormonally up-regulated Neu-associated kinase)
- CUX2 (cut like homeobox 2)
- HLA-DMA (major histocompatibility complex, class II, DM alpha)
- CNIH1 (cornichon family member 1)
- GH1 (growth hormone 1)
- CLDN11 (claudin 11)
- DAXX (death domain associated protein)
- FAM120A (family with sequence similarity 120 member A)
- ZNHIT6 (zinc finger HIT-type containing 6)
- EED (embryonic ectoderm development)
- NR4A3 (nuclear receptor subfamily 4 group A member 3)
- ZNF783 (zinc finger protein 783)
- IGFBP1 (insulin like growth factor binding protein 1)
- B4GALT4 (beta-1,4-galactosyltransferase 4)
- NUP133 (nucleoporin 133)
- DRC4 (dynein regulatory complex subunit 4)
- CAPRIN2 (caprin family member 2)
- DPP6 (dipeptidyl peptidase like 6)
- DICER1 (dicer 1, ribonuclease III)
- BLMH (bleomycin hydrolase)
- GABBR1 (gamma-aminobutyric acid type B receptor subunit 1)
- HMGCR (3-hydroxy-3-methylglutaryl-CoA reductase)
- ZNHIT3 (zinc finger HIT-type containing 3)
- ITCH (itchy E3 ubiquitin protein ligase)
- ITGA8 (integrin subunit alpha 8)
- FLNB (filamin B)
- PSME2 (proteasome activator subunit 2)
- GRIA3 (glutamate ionotropic receptor AMPA type subunit 3)
- ANKHD1 (ankyrin repeat and KH domain containing 1)
- TICAM1 (TIR domain containing adaptor molecule 1)
- HSPH1 (heat shock protein family H (Hsp110) member 1)
- BTN3A1 (butyrophilin subfamily 3 member A1)
- MELK (maternal embryonic leucine zipper kinase)
- TMEM242 (transmembrane protein 242)
- PAFAH1B3 (platelet activating factor acetylhydrolase 1b catalytic subunit 3)
- TXNL4B (thioredoxin like 4B)
- AGFG2 (ArfGAP with FG repeats 2)
- RPN1 (ribophorin I)
- CFLAR (CASP8 and FADD like apoptosis regulator)
- GAS7 (growth arrest specific 7)
- EFHC1 (EF-hand domain containing 1)
- RXYLT1 (ribitol xylosyltransferase 1)
- GFI1B (growth factor independent 1B transcriptional repressor)
- GABRQ (gamma-aminobutyric acid type A receptor subunit theta)
- COPS7B (COP9 signalosome subunit 7B)
- CDC14A (cell division cycle 14A)
- CRISP3 (cysteine rich secretory protein 3)
- CA5B (carbonic anhydrase 5B)
- ACRV1 (acrosomal vesicle protein 1)
- GRM2 (glutamate metabotropic receptor 2)
- STAT5B (signal transducer and activator of transcription 5B)
- PRKCI (protein kinase C iota)
- BMP7 (bone morphogenetic protein 7)
- COLGALT2 (collagen beta(1-O)galactosyltransferase 2)
- ARF1 (ARF GTPase 1)
- CD24 (CD24 molecule)
